Organism: Rattus norvegicus
Source: Enrichr library DrugMatrix
Set type: genes differentially expressed in rat or human cells and tissues after a compound
Resource: https://ntp.niehs.nih.gov/drugmatrix/

Up-regulated or higher (325):
Arf4, Sparc, Epcam, Rbm39, Crmp1, Sert1, Dst, Fxyd2, Slc4a4, Taldo1, Comt, Tln1, Abcc4, Pmp22, Smim14, Etnk1, Pecr, Lrpap1, Tmem50a, Kmo, Rida, Rpl10, Gstp1, Kcna2, Lyplal1,
Timm17a, Vdac2, C1h11orf58, Hspa5, Sec11a, Mrps5, Hoga1, Snw1, Osgin1, Bsg, Hk1, Capn15, Cd74, Ppp2r1b, Mrfap1, Slc28a1, Fhl1, Abtb2, Baat, Tmlhe, Nus1, Papss1, Vps51, Psma1, Odc1,
Chd4, Pck1, Plac8, Zfhx4, Mgll, Ppp4r3a, Acaa1b, Tpm4, Ccl6, Tns1, Mllt6, Kti12, Rai14, Ssna1, Tpp1, Il33, Maf, Tepsin, Dusp2, Cycs, Asic3, Fars2, Isg20l1, Slc25a45, Jun,
Tsc22d1, Scn4a, Tardbp, Zfp36, Tent4b, Ddx6, Rps15, Ndufb11, Spag9, Herpud1, Cpt1a, Cth, Clcn1, Sec23b, Abhd14b, Perp, Slc27a2, Npm1, Atp5pb, Col4a1, Tacr1, Slc29a3, Prlr, Slpi, Kcnt1,
Inhbe, Khk, Hsbp1, Gclc, Pyroxd2, Acsl3, Tob2, Btg2, Ndufa5, Ddx24, Cpd, Fn3k, Tcp1, Mag, Akap4, Gldc, Glod5, Tmem150a, Vipr1, Lamp2, Smim7, Ppp1r9b, Nr2f2, Lyz2, Bcap31,
Spon2, Ppfia4, Timm8a1, Hacl1, Asxl1, Ivns1abp, Cdkn2c, RGD1561181, Smad5, Csde1, Map3k12, Slc25a25, Hand1, Cx3cl1, Clybl, Plaat3, Pgap6, Irf2bpl, Slc6a18, Adora3, Hadh, Cxxc5, Gstt3, S100b, Per1,
Arfgef1, Ca3, Baz1b, Bok, Mmp2, Hddc3, Brd2, C1qc, Sf3b2, Fam111a, Selenop, Pcmtd2, Slk, Gfm1, Zeb1, Ak3, Src, Lage3, Nat8f3, Paxx, Akr1b15, Zfp354a, Pnpla2, Gclm, Anapc2,
G0s2, Hrg, Sars1, Acsl4, Smagp, Cp, Ugdh, Rarres2, Rpl10a, Adi1, Furin, Pum2, Atp6v1c1, Glyatl2, Katnbl1, Lypla2, Mrps30, Tmem205, Rrp7a, Idh3g, Usp5, Ghdc, Tcea3, Hmga2, Pkd2,
Clcnka, Hspa2, Mrps24, Cyp1b1, Rps19, Banf1, Depp1, Chmp5, Tle5, Snx3, Popdc2, Pip5k1c, LOC100125365, Tfg, Akr7a3, Agxt2, Usp2, Taf4, Rps11, Klf9, Larp4b, Araf, Vps25, Nlgn2, Eif3h,
Pcsk7, Tnf, Sc5d, Ptprj, Cdc42, Gadd45a, Mrpl15, Cryab, Shmt2, Stat3, Ubald1, Skap2, Ptcd3, Pklr, H1f0, Tprg1l, Pbld1, Csrp1, Lgals3bp, Palm2akap2, Lamp1, Fth1, Igfbp5, Idi1, Trir,
Aif1, Alpk3, Folr1, Hip1, Bmp4, Tmem176a, Med1, Pld2, Gsta3, Igfbp3, Zc3h15-ps3, Inmt, P4hb, Ppfibp1, Faap24, Rnf5, Pgk1, Plpp3, Septin4, Iah1, Prss8, Csad, RGD1564906, Apoo, Pabir1,
Ephx1, Npc2, Gsr, Foxa3, Ibsp, Plat, Cdv3l1, Ctss, Dio1, Tff3, Serpini2, Mgat3, Atp5mc3, Myh9, Sod1, Haao, Selenbp1, Chst10, Ddc, Ltbp4, Ndufb10, Smc3, Tsc22d4, Ndufb8, Rps5,
Slc37a4, Cideb, Slc3a1, Hnmt, Ppargc1a, Lman1, Dapk1, Abhd8, Glmp, Kmt2b, Hao2, G6pc1, Acsm2, Adss2, Ren, Atp1b3, Nptxr, Txn1, F3, RT1-Da, Cdk5, Guk1, Tpd52l2, Vdr, Txnip

Down-regulated or lower (275):
Aadat, Abcb10, Acadl, Acadm, Acadvl, Acat1, Acta2, Actl6a, Acy1, Acyp1, Afg3l2, Alas2, Aldh6a1, Amfr, Ammecr1l, Anapc5, Ankrd10, Ankrd13c, Anpep, Ap2m1, Apcs, Arf5, Arl2bp, Arl6ip5, Atp1b1,
Atp5f1a, Atp5f1c, Atp5mc1, Atp5mf, Atp5po, Atp6v0b, Atp6v0e2, Atp6v1h, Bckdhb, Bnip3l, Bri3, Brox, Btf3, C5h1orf210, Calb1, Calm3, Cct2, Cdc50a, Cdipt, Ces1c, Cfl1, Chchd3, Chpt1, Cisd1, Cisd3,
Ckap5, Cln6, Cltc, Cltrn, Cmbl, Cox5a, Cox7b, Cryz, Cstb, Ctsl, Cul3, Cyb5a, Cyp2e1, Dalrd3, Dao, Dcxr, Defb1, Degs1, Dnaja2, Dnpep, Dnttip2, Dpp4, Dpp7, Dusp11, Echdc2,
Eef1b2, Eef2, Egf, Ei24, Eif2s1, Eif5, Emc10, Emc3, Enpep, Ermp1, Etfb, Ethe1, Exosc4, Ezr, Fahd2a, Fam120a, Fbl, Fbp1, Fbxo22, Fibp, Fmo1, Fuca1, Gatad1, Gatm, Gbe1,
Gdi2, Ggh, Gk, Glul, Gpx3, Gsta2, Gtf2b, Hbp1, Hdac6, HIAT1, Hmgb1, Hsd11b2, Htra1, Hypk, Id2, Immt, Ipmk, Irak1, Isca1, Itgb1, Itm2c, Kat2b, Kdelr1, Kdelr2, Klc4,
Pnp, Lamtor2, Ldha, Ldhb, Lmbrd1, LOC103690178, LOC685548, LOC690109, Lrp2, Lsm14a, Luc7l2, Lypla1, Macrod1, Mat2b, Mdh2, Mgat4b, Mgst1, Mpc1, Mrpl16, Mrpl28, Mrps25, Mrps7, Msrb1, Mtarc2, Mtch2,
Mtx2, Nap1l1, Nap1l4, Naxd, Ncbp1, Ndfip1, Ndrg1, Ndufb7, Ndufs2, Ndufv2, Nedd8, Nek7, Nherf1, Nme2, Nnt, Nptn, Nudt16l1, Nudt4, Oplah, Pacc1, Park7, Pccb, Pdcd6ip, Pdia3, Pfdn5,
Pgam1, Picalm, Pkig, Pmpca, Ppp1cc, Prodh2, Prph, Psmb3, Psmb4, Psmd12, Psph, Pts, Rab11b, Rab29, Rack1, Ran, Rbbp7, Rbis, Rbp1, Rpl21, Rpl23, Rpl29, Rpl32, Rpl35a, Rpl39,
Rpl6, Rps10, Rps17, Rps3a, Rps8, Rpsa, Rtl8a, Samm50, Sccpdh, Sdhb, Sdhd, Selenof, Selenoh, Sephs1, Sephs2, Sesn1, Slc19a1, Slc22a1, Slc22a12, Slc25a4, Slc2a5, Slc38a3, Slc7a12, Slco1a8, Snrpb,
Sod2, Spp2, Stmn1, Stt3b, Stx7, Sub1, Sult1c2a, Swi5, Sypl1, Tarbp2, Tbca, Tceal9, Tfrc, Tgoln2, Thnsl2, Timm13, Tm9sf2, Tmed10, Tmed2, Tmed7, Tmem11, Tmem134, Tmem183a, Tmem223, Tmem256,
Tollip, Trpm7, Tubb4b, Txndc12, Uba2, Ube2r2, Ubl3, Umod, Uqcc2, Uqcrh, Urod, Uso1, Vegfa, Washc3, Wdr12, Wfdc2, Wls, Xylb, Ybx1, Ybx3, Yipf1, Yrdc, Zdhhc16, Zfand6, Zfyve21

Gene list: Carbon Tetrachloride-400 mg/kg in Corn Oil-Rat-Kidney-1d
